# LJP005 SKBR3 24H-AS-601245-0.37

Organism: Homo sapiens
Source: Enrichr library LINCS L1000 Chem Pert
Set type: genes differentially expressed after treatment with a drug or compound
Resource: https://clue.io/

Up-regulated or higher (121):
GPM6B, MEIS2, NTRK2, BCAT1, HMOX1, ZNF91, SLC25A36, RASSF2, ANKRD11, H2BC12, ITGA8, TGOLN2, LTF, SLC16A1, TCF4, MERTK, PCNA, PSD3, DNM1L, RTN1, CTSS, ATP1B1, CALML5, SLC30A1, BBX,
PRNP, SDC2, BICD2, TGFBI, GLIPR1, GOLIM4, EFR3A, ALDOC, LIMS1, ITGA6, TFPI, ITM2C, TIPARP, PRR7, PSMD12, BSG, CRIM1, SHC1, GAL, LEF1, SLC12A2, ATP2B1, MT1H, BRD4, IGFBP5,
TYRP1, ATP6V0B, SFN, CDC27, HMGCS1, SERPINF1, H2BC12L, SERINC5, ELK3, HSP90B1, CADM1, MTUS1, FABP5, FASTKD5, FADS2, TLE4, TMEM47, COL4A6, MMP9, SERPINB5, STK38L, IKZF1, AGO2, LCN2, ADGRL2,
SLC23A2, MT1F, HIC2, MT1X, GPNMB, MAGEA4, HBD, CSRP2, SPRR1B, VGLL4, SLC7A11, FDFT1, SRGN, CA2, A2M, LYZ, RHOBTB3, TEX10, KMT2A, NSDHL, H2AC8, KLK6, HCLS1, DDIT4, CD36,
CALD1, MT1G, CXCL14, GAS7, PSAT1, SCARB2, CSTA, KRT14, DENND1B, ADM, TRD, TACC1, EOGT, H2BC8, DSP, SLC6A8, LPAR6, CDC5L, ARPP19, IGSF1, PCDH9

Down-regulated or lower (161):
ABCB6, ABCC3, ACAA1, ACTA2, ADH1B, ADIRF, AGR2, AK2, AKR1C1, AKR7A2, ALDH3A2, AMOTL2, ANXA4, ARFIP2, BACE2, BASP1, BEX3, C14orf132, C3, C4BPA, CCL4, CCN1, CCN2, CD24, CDC42EP3,
CDK4, CDKN2A, CEACAM6, CEP15, CLU, CNR1, COA3, COL5A1, COPS6, CPA3, CRELD2, CYP2B7P, DALRD3, DBI, DCN, DDAH1, DECR1, DENND2D, DESI1, DYNLT1, EFEMP1, ERBB3, FBLN1, FKBP11, FLOT1,
FOLR1, GATD3, GATM, GPX3, GSTM3, GSTZ1, GYG1, HACD1, HIKESHI, ICA1, IFI44L, IFIT1, IFT27, IL17RB, IMPDH2, INTS3, ITGB1BP1, JTB, KCNJ15, KCNMA1, KDELR2, KRT18, KRT19, KRT7, LAPTM4B,
LRBA, LRP10, MAF, MARCKS, MCTS1, MRPL12, MRPL33, MRPS16, MSRB1, MUC1, MXRA5, MYCBP, NDUFA3, NDUFAF3, NFIB, NIPSNAP1, NUPR1, OAS1, OBSL1, ORMDL2, OXA1L, OXLD1, P4HTM, PAPSS2, PCMT1,
PCYOX1L, PEG10, PEG3, PLAAT3, PMM1, PNKP, PNMA2, POLR2L, POP4, PPIC, PPT1, PREB, PTP4A1, PXMP2, PYCARD, PYCR1, PYGL, RAB13, RABAC1, RBKS, RPA3, RTL8C, RWDD2B, SCAND1, SFTPB,
SGCE, SH3BP4, SKIC2, SLC24A3, SLC2A5, SLC37A4, SNX17, SOX9, SPATS2L, SPDEF, SPINK1, SPP1, SRSF7, STRA13, STUB1, STXBP1, SYT17, TAF10, THTPA, TIMM8B, TM4SF1, TMEM176A, TMSB15A, TOM1L1, TOX3,
TP53I3, TPGS2, TSPAN31, TSPAN4, TSPAN8, TST, TTC39A, TYMS, UBE2A, UCHL1, XBP1
